# LJP006 HS578T 3H-PF-562271-10

Organism: Homo sapiens
Source: Enrichr library LINCS L1000 Chem Pert
Set type: genes differentially expressed after treatment with a drug or compound
Resource: https://clue.io/

Up-regulated or higher (88):
CFD PRKCI CEACAM6 TFPI2 CD24 AKR1C2 WFDC2 STEAP1 C3 ME1 SLC4A4 GOLM1 ATP6V0E2 CEBPA PTGS2 SCNN1A CHMP4A MXRA5 CP TMEM47 GALNT12 RGS10 PRSS21 GRB14 SORD
PTGS1 HBE1 TNNT1 PRG2 CILP TFPI BBIP1 MOK CTTN HGF SPINT2 CSTA PRAME TNFSF10 FOLR1 IFIT1 OLFM4 QDPR CFH LTBP3 CYBB PRDX3 CYFIP2 ALCAM NREP
SULT1C2 TSPAN31 IGF1 DES BBLN BCHE TPGS2 MAB21L2 MXRA7 COMP HMGN3 COL3A1 CLC SLC39A6 ICA1 DCN NMU AKR1C1 PRKAR2B MDFIC SERPINF1 SELENOW EIF5A PAPSS1 PAN2
TSPAN13 LCN2 SERPINE2 SCARB2 NTS ALDH2 ARL3 IFI6 MX2 CFB LANCL1 PILRB ADCY7

Down-regulated or lower (142):
PPP1R15A SRGN PLEKHF2 HSPA1A CCNF CCN1 CDC25A RNMT GARRE1 CDKN2AIP CBLB CBR3 VEGFA KBTBD2 NFIL3 NET1 IER3 AURKA HSPA8 MAT2A ID1 BTG1 TIPARP ZNF12 BCOR
TFAP2C TGIF1 ZFAND5 XBP1 PLIN2 HES1 SLC2A1 JUN SOX9 PPIF ZFP36L2 ETS2 RBM15 RPP38 DLX2 GPRC5A PTPRO DNAJB1 STC2 ID3 RIN2 HMOX1 ZFP36 FOSL1 CDKN1B
CDCA4 DUSP5 PIK3R1 TRIM2 KLF4 GEM MCL1 DUSP1 ADM HILPDA EIF4A1 SMAD3 DDIT4 ZCCHC2 JUNB RRS1 BAMBI NFKBIA ZNF217 PLPP3 NOP56 HEY1 PFKFB3 SERTAD2 LDLR
IL17RB FBXO11 FASTKD5 SASH1 EDN1 CEBPB PHLDA1 CAMK2N1 DDIT3 IER5 ID2 IGKV4-1 SLC38A2 HNRNPA1 ZFP36L1 MTERF3 KLHL21 RFTN1 SPRY2 GSDME HOXA5 IER2 TUBB4B ARID5B GADD45A
MAD2L1BP AHR EIF5 PHLDA2 SCGB1D2 SUV39H1 SCGB2A1 PRDM2 NAV2 KLHL9 SIK1 INSIG1 TSC22D2 GATA2 PTRH2 JMJD6 NUP62 DKK1 TBX3 CCNL1 KDM3A DEPP1 NXT1 YTHDF1 NGDN
MAFF SMAD7 TUFT1 ZNF232 MYBL1 GADD45B NTRK2 MYC WEE1 RLF CCNE2 FEM1B KLF9 PLK2 ARL4C TGFBR3 CHIC2
